Set: CPC005 A549 6H-maprotiline hydrochloride-10.0
Species: Homo sapiens
Database: Enrichr library LINCS L1000 Chem Pert
Set type: genes differentially expressed after treatment with a drug or compound
Resource: https://clue.io/

Up-regulated or higher (42):
ANKMY1, ARHGAP28, ARHGAP33, ARHGDIA, ARID4B, ARL4C, ATN1, CA12, CACNA2D2, CACYBP, CBFA2T2, CCDC22, CHRNG, COG2, CR2, DSG2, EFCAB14, ELAVL1, FOXI1, GATA1, GPAA1, HBB, HUS1, IKBKB, IL6ST,
ITCH, JMJD7, KRT5, MAPKBP1, MOG, MYLK, NAXD, NMT1, NOTCH1, OXA1L, PGAM1, PLK1, PRRC2C, SGF29, ST6GAL1, TCF20, ZNF629

Down-regulated or lower (47):
ACSBG1 CYP51A1 PMPCA ZNF862 HUNK RAMP2 CPN2 ADRA1A ITGB4 C1orf35 AFF1 NPM1 NR0B1 BMAL1 PPWD1 DIPK1A EPOR ABCA5 NR0B2 PTPRC TAF7L ZNF91 AVEN TP53BP1 ADCK2
PCDH1 C6orf62 FERMT2 HUS1 RAE1 BCR CLDN7 ETF1 AKT3 ALDH3A2 MFNG BRAP ATXN10 RASA1 DPYSL4 ZNF83 FAM120A CPOX IL16 ITCH IREB2 AKTIP
